# FAM210B

Organism: Homo sapiens
Source: CM4AI KOLF21J CRISPRi Gene Perturbation Atlas, Harmonizome

Up-regulated genes (211):
LAGE3, RHCG, GFM1, LIPE, SPATA4, FMR1NB, PASD1, GBGT1, LLPH, APOD, SLITRK1, ADGRL2, HTRA4, TNKS2, BHLHA9, OR4N2, AQP6, UGT2B7, HABP2, COX6A2, FCHO2, PPM1G, ECM1, INPP4B, ERCC3,
RTCA, RNASE6, PRG4, MAEL, CTSE, PRDM12, SPDYC, CPN2, DVL1, IL6, RSPH4A, FZD1, TENT5D, TTLL8, CNTF, CD160, RSPO1, SLC22A10, NABP2, NXPH1, TMCO6, NKX6-1, NDST4, CD300LG, DOK7,
AANAT, CDKN2A, NANOS1, NBPF15, MCEE, CSF1R, SPATA31C2, SIGLEC9, TMEM275, FCMR, CRIP3, CH25H, RNF222, SLC17A8, HSPA6, MDC1, HAMP, CBY2, OR13A1, CFB, GPR52, SYN3, TAS2R9, LRRC71, GABRA2,
TTR, TGM5, GPR6, OR51M1, SOCS5, ACTMAP, SLC4A1, RD3, MAPK8, MARCHF5, BTBD8, MMAA, CCDC198, LY86, CD226, RIMS2, NPHS2, PAGE4, PGA3, ABCA8, ZACN, MAGED4B, CRYAA, P2RX6, CMPK2,
PCDHB13, TCF21, MAB21L3, SIGLEC15, BMX, PTH, TIGIT, BPIFB1, TEKTL1, DRD2, CABP4, TBC1D26, BNIP3, ADTRP, SYNE3, IQCF1, IZUMO4, WFDC9, GBP6, CCR9, SLC26A9, PPP1R14C, PCDHGA2, KL, EIF2S3B,
ZBTB42, MED27, ANAPC5, HRCT1, TFAP2D, EGFLAM, MED23, CAPN14, SOX13, PRDM9, RASGEF1A, SLC43A2, UBE2T, RGS9BP, TP53AIP1, ZSCAN4, OR14J1, SLC17A1, AKNAD1, C3orf22, SYVN1, DBX1, RAF1, NCKAP5, MYL7,
IFITM10, OR56B4, POTEJ, SERPINB7, PNMA6F, OR52H1, FOXP3, AKR1D1, LIPI, P2RY13, ATG12, PLAC8L1, SRP68, C13orf46, PDE6A, TMEM89, CDK5R2, CSH1, GYS2, MEFV, GPR83, LAPTM4B, CLXN, KCNE2, SEPTIN14,
TEX36, PLAAT4, ELOVL3, QRSL1, NOL6, TOMM7, PRG3, OR51B2, OR6C75, SLCO2A1, ADH1B, TEX101, KPTN, ACSM4, TMEM273, RLN3, YJU2B, MR1, C8A, USP30, GPSM3, CKLF, SPINK4, RHCE, CEMIP2,
TCP11X1, PMCH, SERPIND1, CHRNA1, DGKE, CELF2, COX7B2, TMPRSS12, RAB44, GJA4, EDN1
